FEZ1
Homo sapiens, Harmonizome dataset LINCS L1000 CMAP CRISPR Knockout Consensus Signatures

fasciculation and elongation protein zeta 1 (zygin I). This gene is an ortholog of the C. elegans unc-76 gene, which is necessary for normal axonal bundling and elongation within axon bundles. Expression of this gene in C. elegans unc-76 mutants can restore to the mutants partial locomotion and axonal fasciculation, suggesting that it also functions in axonal outgrowth. The N-terminal half of the gene product is highly acidic. Alternatively spliced transcript variants encoding different isoforms of this protein have been described. [provided by RefSeq, Jul 2008] (NCBI Entrez Gene Database, 9638)

Link: https://ncbi.nlm.nih.gov/gene/9638
Set type: gene perturbation
Association: gene-gene associations by differential expression of gene A following perturbation of gene B
Measurement: gene expression by L1000 assay

Increased expression (249):
MBOAT7, XIC, INHBA, GNAS, E2F2, TFPI2, PCNA, F3, DEPP1, TXNDC9, UGT2B4, TCL1A, CGRRF1, BAG3, RUBCNL, OXTR, ISG15, CDO1, TMED9, FAM30A, POLR2D, TNIP1, SLC38A4, PRMT1, SERPINA3,
SCRG1, AREG, RCAN1, FAXDC2, IER3, SLCO4A1, DHDDS, GOT1, SNRPB, PKM, MCOLN1, IGFBP1, CHGB, SERPING1, ADH1B, MUC2, NNMT, SEPTIN9, UGP2, ISG20, LECT2, ASPN, THBS1, CYB5R2, ADK,
GPX1, CTH, MARCHF3, CD9, NDRG2, CA2, ETNPPL, ZNF331, RAN, C1QTNF3, DIPK1A, PCK1, NRG1, AGTR1, ARID5B, GDI2, NPY1R, POLG2, PCOLCE2, XPO7, SIRT3, PON1, RPS14P3, SPP2, CREG1,
ZNF804A, CTSZ, SDC2, TNFAIP6, A2M, MICAL2, SDC4, C9, IRS2, SIK1, DDI2, SH3GL3, TUBB2A, DUSP2, C8B, COPS7A, CDK2AP1, CXCL5, CYP2C8, ATF4, MFAP5, CCT4, IL6, PSMD3, CFHR4,
GYPA, MS4A12, SSR4, SALL1, CEACAM1, ISOC2, OAS1, DDX39A, F13B, RTRAF, HPR, RGCC, ELL2, IFIT1, GRB14, PDE3B, DLST, SLC22A1, BAALC, SERPIND1, PRPS1, ZNF22, AKAP9, TALDO1, KNTC1,
PIN1, TCIM, SLC34A1, DNAJC6, GULP1, TFR2, BPGM, NAPA, ADH1A, UBE2S, SGCG, SMC1A, PCSK1, MOSPD1, FCMR, CHAC1, NME1, HMGB1, PLIN1, G6PC1, ACSL6, ELF5, AKR1C2, FIS1, GYS2,
FAM216A, DDIT4, GPR37, ACAA2, SLC25A3, F9, LRRN3, IDH3A, PID1, MARCHF2, H1-0, RPS9, ANXA6, TENT5A, FKBP10, MN1, AFM, COPE, PLCB1, PLG, AKR1C4, GOLT1B, IL1A, HMBS, SLC17A9,
RORA, FKBP11, BET1, ANGPTL3, CRHBP, ASNS, RGS10, SLC25A13, DMAC2L, TLK2, CDYL, CDC37L1, HIGD1A, HAO1, ZIC1, CLPX, GFAP, MTHFD2L, TNC, ODC1, YEATS4, HAPLN1, IGF1, NUDT11, KRT7,
SLCO1B1, IKZF1, AMZ2, ABCA6, CIT, ZNF23, GLUL, TMCC2, SHMT2, SKIL, HTR2B, RPL14, SEPTIN6, COX7A2L, ESD, ZNF277, CKAP4, CCND2, YIF1A, ITGB1BP1, RPL35, SLC1A1, IFNG, GALNT14, DTNA,
HCFC2, ACTR10, EIF3F, RHCE, CEMIP, KIF1B, CSF2, ATP13A3, SLC10A1, PCDH8, MTARC1, MT1F, GADD45B, ULK1, IFITM1, SERPINA7, RLN2, GPR88, SLC4A1, GPN3, DNAJC12, CNPY3, RABAC1, F5

Decreased expression (249):
S100A8, HMGCS1, CSTA, CLEC2B, ALCAM, CD58, EIF1AY, ADD3, PLXNC1, LY75, LYZ, MAFB, PMP22, ALDH1A3, FCGBP, COLEC12, PDGFRA, GATM, ROBO1, KYNU, ATG3, C2CD5, MARCKS, PTGER4, GPX2,
WWTR1, RPS4Y1, CRYBG1, S100A4, KDM5D, ID4, S100A9, MTCL1, CD93, PDZK1IP1, NTS, S100A7, ITPR3, LCN2, NXN, MEIS2, CFI, AGR2, NLRP2, GGT1, SLC7A7, ALDH1A1, RNASE1, NUPR1, MAF,
LSM5, PIGB, LY96, ANXA4, PTPRN2, RFX5, NR2F1, CEACAM6, CX3CR1, SULT1C2, GJA1, SQLE, EMP2, RUNX3, C1orf115, KCTD12, ANK2, EIF5A, ANXA3, LAPTM4B, FMO1, CPVL, EPCAM, FBXO21, C7,
FXYD3, CASP1, KLK8, OLFM4, LGALS2, KIF20A, DPEP1, GLDC, MGP, IDH1, GPR137B, PTCH1, ID1, HNMT, PIR, NIBAN1, CDH11, VWF, SOX9, BTN3A3, KLK7, KLK11, IGFBP2, KLF5, BIK,
RCBTB2, LIMCH1, CADM1, SORD, SLPI, SGK1, CFD, ANXA2, GBP1, SCPEP1, ENOPH1, CALML3, AZGP1, MID1, DLK1, TPSAB1, TBC1D4, COL3A1, GIMAP6, BICC1, GLS, PBX3, SPRY2, STK10, LGALS1,
F2RL1, SLC4A4, PNISR, S100A6, KLK10, GALC, CHST15, MFHAS1, HACD3, FCER1G, TPD52, PNMA1, WIPF1, RASIP1, GSTM3, MSMO1, XPNPEP1, SLC16A4, SPRR2B, LPAR6, CLCA2, KANK2, ELP1, REEP1, NSG1,
BIRC3, BTN3A2, SAFB2, DUOX1, ITGA6, MMP7, ZFP36L1, GSTP1, DPYD, DNAJA3, CXADR, TMT1A, CTNND1, COL1A2, TNFRSF25, ITGAM, SFRP1, NRCAM, NMU, RAP2B, CAV2, BLTP2, COL5A1, LEF1, LAMB1,
SOCS1, MARCKSL1, ANKS1A, MANSC1, SCUBE2, PLBD1, TOB2, MME, NDRG1, CARD10, PLAAT4, UBQLN2, TSPO, ISLR, GZMA, CLEC7A, TGFBR2, SDC3, AUTS2, ASRGL1, SPARCL1, LAMA3, DDR2, AKR1B10, GOLGA8H,
GPM6B, PLSCR4, MATN2, EFHD2, IGSF3, EZR, RHOBTB1, DGKZ, IMPA2, WNT5A, TRIM16, RAB15, NID1, CELSR1, LYPLA1, SPRR1A, RAB29, TARP, ANKRD27, DOCK10, SERHL2, TCIRG1, CLIP2, MTMR11, SLC39A4,
TYMP, CTBP2, WLS, STEAP1, TCTA, ABCC10, PCDH7, ITGA4, GSTA4, CTSS, ALDH3A1, KCNJ2, TAX1BP3, SCRIB, KRT81, LAMP3, CYBB, KAZN, NAAA, BDH2, APOL1, CDH1, DDX3Y, GALNT3
